# Pyridoxine (hydrochloride)_AN3 CA

Organism: Homo sapiens
Source: Harmonizome dataset Tahoe Therapeutics Tahoe 100M Perturbation Atlas
Set type: drug perturbation
Association: gene-drug perturbation associations by differential expression of gene following drug perturbation
Measurement: gene expression by RNA-seq

Pyridoxine (hydrochloride) perturbation in AN3 CA cell line (Tahoe Therapeutics)

Increased expression (100):
- PRKG1 (protein kinase cGMP-dependent 1)
- CADM2 (cell adhesion molecule 2)
- HMGA2 (high mobility group AT-hook 2)
- TSHZ2 (teashirt zinc finger homeobox 2)
- B3GALT1 (beta-1,3-galactosyltransferase 1)
- TEAD1 (TEA domain transcription factor 1)
- PDE4D (phosphodiesterase 4D)
- IMMP2L (inner mitochondrial membrane peptidase subunit 2)
- LPP (LIM domain containing preferred translocation partner in lipoma)
- THSD4 (thrombospondin type 1 domain containing 4)
- GMDS (GDP-mannose 4,6-dehydratase)
- PCM1 (pericentriolar material 1)
- GBE1 (1,4-alpha-glucan branching enzyme 1)
- PRELID2 (PRELI domain containing 2)
- MYOF (myoferlin)
- FRMD6 (FERM domain containing 6)
- TRIO (trio Rho guanine nucleotide exchange factor)
- FLNA (filamin A)
- FMNL2 (formin like 2)
- NBEA (neurobeachin)
- SCD (stearoyl-CoA desaturase)
- CHD3 (chromodomain helicase DNA binding protein 3)
- ANO6 (anoctamin 6)
- ATP11A (ATPase phospholipid transporting 11A)
- IGF2R (insulin like growth factor 2 receptor)
- SUPT3H (SPT3 homolog, SAGA and STAGA complex component)
- PDE10A (phosphodiesterase 10A)
- HDAC8 (histone deacetylase 8)
- GFPT2 (glutamine--fructose-6-phosphate transaminase 2)
- PEG10 (paternally expressed 10)
- WWOX (WW domain containing oxidoreductase)
- MTUS1 (microtubule associated scaffold protein 1)
- SRRM2 (serine/arginine repetitive matrix 2)
- EGFR (epidermal growth factor receptor)
- SPTBN1 (spectrin beta, non-erythrocytic 1)
- FAM13A (family with sequence similarity 13 member A)
- TSC22D1 (TSC22 domain family member 1)
- CREM (cAMP responsive element modulator)
- LCOR (ligand dependent nuclear receptor corepressor)
- PARD3B (par-3 family cell polarity regulator beta)
- ZMIZ1 (zinc finger MIZ-type containing 1)
- EGLN1 (egl-9 family hypoxia inducible factor 1)
- MYCBP2 (MYC binding protein 2)
- TM9SF4 (transmembrane 9 superfamily member 4)
- EEF2 (eukaryotic translation elongation factor 2)
- EXOC4 (exocyst complex component 4)
- LYPD6 (LY6/PLAUR domain containing 6)
- SUGCT (succinyl-CoA:glutarate-CoA transferase)
- PRKN (parkin RBR E3 ubiquitin protein ligase)
- AFF4 (ALF transcription elongation factor 4)
- MBD5 (methyl-CpG binding domain protein 5)
- SUMF1 (sulfatase modifying factor 1)
- CTIF (cap binding complex dependent translation initiation factor)
- RAPGEF2 (Rap guanine nucleotide exchange factor 2)
- BDP1 (BDP1 general transcription factor IIIB subunit)
- SH3RF1 (SH3 domain containing ring finger 1)
- AGAP1 (ArfGAP with GTPase domain, ankyrin repeat and PH domain 1)
- ZFHX3 (zinc finger homeobox 3)
- SOBP (sine oculis binding protein homolog)
- LINGO2 (leucine rich repeat and Ig domain containing 2)
- ZBTB40 (zinc finger and BTB domain containing 40)
- ARB2A (ARB2 cotranscriptional regulator A)
- FLNB (filamin B)
- UGGT2 (UDP-glucose glycoprotein glucosyltransferase 2)
- VEGFA (vascular endothelial growth factor A)
- THBS1 (thrombospondin 1)
- HOOK2 (hook microtubule tethering protein 2)
- C1D (C1D nuclear receptor corepressor)
- RSU1 (Ras suppressor protein 1)
- STXBP5 (syntaxin binding protein 5)
- GTF2IRD1 (GTF2I repeat domain containing 1)
- ATP6V1H (ATPase H+ transporting V1 subunit H)
- EFL1 (elongation factor like GTPase 1)
- USO1 (USO1 vesicle transport factor)
- SCMH1 (Scm polycomb group protein homolog 1)
- KIF26B (kinesin family member 26B)
- ZNF516 (zinc finger protein 516)
- KIAA1549 (KIAA1549)
- TRRAP (transformation/transcription domain associated protein)
- OSBPL10 (oxysterol binding protein like 10)
- MAML3 (mastermind like transcriptional coactivator 3)
- MGMT (O-6-methylguanine-DNA methyltransferase)
- PLOD2 (procollagen-lysine,2-oxoglutarate 5-dioxygenase 2)
- MMP16 (matrix metallopeptidase 16)
- KANK1 (KN motif and ankyrin repeat domains 1)
- TRAPPC9 (trafficking protein particle complex subunit 9)
- NEDD4L (NEDD4 like E3 ubiquitin protein ligase)
- PRLR (prolactin receptor)
- PDK4 (pyruvate dehydrogenase kinase 4)
- RAI1 (retinoic acid induced 1)
- ADM (adrenomedullin)
- TUT7 (terminal uridylyl transferase 7)
- CAMK2D (calcium/calmodulin dependent protein kinase II delta)
- TBC1D22A (TBC1 domain family member 22A)
- PHF14 (PHD finger protein 14)
- SHROOM3 (shroom family member 3)
- MACF1 (microtubule actin crosslinking factor 1)
- EVC2 (EvC ciliary complex subunit 2)
- ATP9A (ATPase phospholipid transporting 9A)
- MEIS2 (Meis homeobox 2)

Decreased expression (100):
- PTMA (prothymosin alpha)
- MEST (mesoderm specific transcript)
- GAPDH (glyceraldehyde-3-phosphate dehydrogenase)
- MT2A (metallothionein 2A)
- HSP90B1 (heat shock protein 90 beta family member 1)
- PABPC1 (poly(A) binding protein cytoplasmic 1)
- RPLP1 (ribosomal protein lateral stalk subunit P1)
- MGP (matrix Gla protein)
- VIM (vimentin)
- RPS8 (ribosomal protein S8)
- RPS24 (ribosomal protein S24)
- RPS2 (ribosomal protein S2)
- RPS23 (ribosomal protein S23)
- RPS6 (ribosomal protein S6)
- RPL35A (ribosomal protein L35a)
- RPL34 (ribosomal protein L34)
- CENPF (centromere protein F)
- HMGB2 (high mobility group box 2)
- ZEB1 (zinc finger E-box binding homeobox 1)
- MED13L (mediator complex subunit 13L)
- RPL31 (ribosomal protein L31)
- TPT1 (tumor protein, translationally-controlled 1)
- NUCKS1 (nuclear casein kinase and cyclin dependent kinase substrate 1)
- NAMPT (nicotinamide phosphoribosyltransferase)
- RPLP0 (ribosomal protein lateral stalk subunit P0)
- RPL37A (ribosomal protein L37a)
- RPL26 (ribosomal protein L26)
- RPL12 (ribosomal protein L12)
- RPL36 (ribosomal protein L36)
- TMSB10 (thymosin beta 10)
- RPL7 (ribosomal protein L7)
- RPL37 (ribosomal protein L37)
- RPS19 (ribosomal protein S19)
- ZNF292 (zinc finger protein 292)
- RAD21 (RAD21 cohesin complex component)
- MATR3 (matrin 3)
- HSPA5 (heat shock protein family A (Hsp70) member 5)
- IER3 (immediate early response 3)
- RPL19 (ribosomal protein L19)
- RPLP2 (ribosomal protein lateral stalk subunit P2)
- LDHA (lactate dehydrogenase A)
- RPL11 (ribosomal protein L11)
- RPS3 (ribosomal protein S3)
- HNRNPU (heterogeneous nuclear ribonucleoprotein U)
- RPS25 (ribosomal protein S25)
- TMSB4X (thymosin beta 4 X-linked)
- ARL6IP1 (ARL6 interacting reticulophagy regulator 1)
- RACK1 (receptor for activated C kinase 1)
- FTL (ferritin light chain)
- SEPTIN7 (septin 7)
- RPS29 (ribosomal protein S29)
- ERO1A (endoplasmic reticulum oxidoreductase 1 alpha)
- BNIP3 (BCL2 interacting protein 3)
- RPS12 (ribosomal protein S12)
- RPS14 (ribosomal protein S14)
- RPL23 (ribosomal protein L23)
- HNRNPA2B1 (heterogeneous nuclear ribonucleoprotein A2/B1)
- B2M (beta-2-microglobulin)
- RPL17-C18orf32 (RPL17-C18orf32 readthrough)
- PTP4A2 (protein tyrosine phosphatase 4A2)
- LOC112694756 (uncharaterized LOC112694756)
- DEK (DEK proto-oncogene)
- CAMTA1 (calmodulin binding transcription activator 1)
- HMGA1 (high mobility group AT-hook 1)
- RHEB (Ras homolog, mTORC1 binding)
- RPL32 (ribosomal protein L32)
- PRRC2C (proline rich coiled-coil 2C)
- ZFP36L1 (ZFP36 like 1 zinc finger CCCH-type)
- MKI67 (marker of proliferation Ki-67)
- RPS13 (ribosomal protein S13)
- FXR1 (FMR1 autosomal homolog 1)
- RPS16 (ribosomal protein S16)
- CTNNB1 (catenin beta 1)
- HSP90AB1 (heat shock protein 90 alpha family class B member 1)
- PELI1 (pellino E3 ubiquitin protein ligase 1)
- IRF2BP2 (interferon regulatory factor 2 binding protein 2)
- SQSTM1 (sequestosome 1)
- RPL38 (ribosomal protein L38)
- RPL8 (ribosomal protein L8)
- SBF2 (SET binding factor 2)
- USP3 (ubiquitin specific peptidase 3)
- NAP1L1 (nucleosome assembly protein 1 like 1)
- RPL28 (ribosomal protein L28)
- NPM1 (nucleophosmin 1)
- RPS27A (ribosomal protein S27a)
- PDIA3 (protein disulfide isomerase family A member 3)
- PDIA6 (protein disulfide isomerase family A member 6)
- DLG1 (discs large MAGUK scaffold protein 1)
- GSE1 (Gse1 coiled-coil protein)
- HMGB1 (high mobility group box 1)
- CALR (calreticulin)
- VDAC1 (voltage dependent anion channel 1)
- RNF145 (ring finger protein 145)
- P4HB (prolyl 4-hydroxylase subunit beta)
- RPS27 (ribosomal protein S27)
- PHIP (PHIP subunit of CUL4-Ring ligase complex)
- TPX2 (TPX2 microtubule nucleation factor)
- DDIT4 (DNA damage inducible transcript 4)
- S100A9 (S100 calcium binding protein A9)
- EIF1 (eukaryotic translation initiation factor 1)
